SMG7
Homo sapiens, CM4AI KOLF21J CRISPRi Gene Perturbation Atlas, Harmonizome

Up-regulated genes (321):
INSC, CAMTA2, MAP1S, WASHC1, DCST1, NOXO1, HIGD1C, AQP4, CALHM2, NPY5R, VWA2, SLC6A1, VMAC, SMDT1, H2AC13, FGF6, OR2A25, GOLGA8T, SOWAHD, CD7, APBA3, ADGRA2, HEY1, GPC4, ZNF804A,
CMKLR1, RPGRIP1, ADORA1, AMH, UAP1L1, TPPP, CLEC19A, TXNDC12, VSTM4, RNF31, GMCL2, ATG4A, RRP8, TBX6, PCDHGA8, IFT70B, ENTPD2, AP1G2, TXK, FCHSD1, EMILIN3, TP53BP2, TNFAIP8L2-SCNM1, PPIL6, IMPA1,
RGMA, FAM90A1, SMOC1, KLHL31, SIX2, MCF2, ANXA2, DMP1, C6orf118, SGK2, VSTM2A, VAMP5, CHST1, DNAAF8, NWD2, ERFE, SIRPA, LINGO3, SCN3B, MYORG, TSGA10IP, SNTG1, PCLAF, CCNA1, FICD,
MUCL3, TEKT3, CAPN3, TMEM150B, TLE6, A4GALT, HSD17B8, RAG2, SPOCK2, SLC45A3, CDHR4, RFPL3, POM121L2, RPS6KA4, GPATCH11, ABCG5, SPDYE21, BIRC3, RRH, KCNJ4, TIPRL, AKAP5, STBD1, ASNS, PTPRR,
OAF, UGT1A8, ATG5, PRKRIP1, LTC4S, KCTD11, CYP2C8, OR52N2, MMP2, HTR6, SPMIP6, CCDC22, TTC29, AXDND1, NYAP1, CCL2, BTBD6, SPAG1, ASB18, SCRT2, LEAP2, LRRC51, DDX20, VEGFD, MPPED1,
HSPA8, NMBR, EME2, SPDYE2B, CDH18, CORIN, RHOXF2, RAB9B, SLC17A6, ZNF671, SLITRK1, MRPL43, CYP3A5, HYKK, CCN5, WNK4, SLC2A7, NPFF, ESRRA, B9D2, SUMO4, ZBTB16, ACTG2, SOX30, RAD9B,
CMTM1, F10, MMP3, TWIST1, MCMDC2, TOR4A, AGMAT, TM6SF1, SFR1, SLC4A10, ZNF468, EVPLL, ADAMTS4, SCARF1, MOGAT1, SPDYE6, CERS2, PIRT, NCAPH2, PEX11A, DNAH5, ZNF207, GART, MYL5, NME5,
CD63, CREB3L3, IRGM, HLA-DPA1, C11orf16, KLF9, CRMP1, STARD5, MIX23, SGF29, SATL1, CDHR3, PSD2, EIF3M, PARD6B, UNC5CL, EHBP1L1, DDX59, TP53INP1, POMC, ZNF582, TCP11X2, SERPINI2, SEMA3G, ICAM4,
TMEM156, MATN1, APOLD1, TMCC2, SHLD3, EFCC1, LIME1, TCP11L2, ZNF705D, CRYGS, PCGF5, RARB, CD248, CFAP126, MORN3, CCDC9, RAB2A, KRT222, TNFAIP6, TKFC, SAXO2, SLFN13, SLC34A2, PDZD9, JPH2,
ACOT6, TMEM79, NTF4, PDGFRA, C2orf80, PCP4L1, ROM1, GPR83, DACT3, ACSS1, ATP13A5, IRX3, PDK2, GRM6, WDR72, GNRH1, ZNF540, TRMT44, KLRF1, KCNK7, TMEM229B, RFLNB, ADCYAP1R1, ADRB2, C7orf57,
NGEF, FBXO21, ELAVL4, LOC124903233, TNFAIP2, MAPK11, RD3, SPMIP3, CD52, TLR3, AWAT1, GMFG, EXOC3L4, POTEF, PLD6, TMEM17, SLC25A45, RGS22, TMIGD3, SPHK1, MRPL18, SLC35D1, MALT1, DDX54, TBX22,
COL15A1, SLC4A1, SCNN1B, SLC28A2, HIGD1B, FAM163B, KLHL6, PLIN5, BMX, ZNF829, ZNF287, DACT2, KCNH3, PDCD1LG2, NRG4, COL20A1, EFCAB8, SOST, SERTAD4, OPRD1, PECAM1, OR14J1, RNASE4, IFIT1, SEPTIN4,
GON7, INTS7, AURKC, C6orf163, LRRC17, SF3B1, EIF4A1, CLIC5, PRSS53, CFAP54, TMEM106C, GFRA1, NOP9, CASQ1, MMP13, SAMD5, GRB2, SLC5A2, SERF1A, MPZ, RHNO1
